# LJP009 HA1E 24H-ON-01910-10

Organism: Homo sapiens
Source: Enrichr library LINCS L1000 Chem Pert
Set type: genes differentially expressed after treatment with a drug or compound
Resource: https://clue.io/

Up-regulated or higher (48):
- SEC14L1 (SEC14 like lipid binding 1)
- FOSL1 (FOS like 1, AP-1 transcription factor subunit)
- MYO5A (myosin VA)
- FCER1A (Fc epsilon receptor Ia)
- CRIM1 (cysteine rich transmembrane BMP regulator 1)
- LMO2 (LIM domain only 2)
- EPAS1 (endothelial PAS domain protein 1)
- ZC3H15 (zinc finger CCCH-type containing 15)
- JMJD6 (jumonji domain containing 6, arginine demethylase and lysine hydroxylase)
- SLC35F2 (solute carrier family 35 member F2)
- ITGA3 (integrin subunit alpha 3)
- CD59 (CD59 molecule (CD59 blood group))
- CAVIN1 (caveolae associated protein 1)
- CTSB (cathepsin B)
- PRKAR2B (protein kinase cAMP-dependent type II regulatory subunit beta)
- DDX21 (DExD-box helicase 21)
- APOD (apolipoprotein D)
- DLC1 (DLC1 Rho GTPase activating protein)
- H2BC12L (H2B clustered histone 12 like)
- PODXL (podocalyxin like)
- XIST (X inactive specific transcript)
- TM4SF1 (transmembrane 4 L six family member 1)
- DHRS2 (dehydrogenase/reductase 2)
- ASRGL1 (asparaginase and isoaspartyl peptidase 1)
- MGLL (monoglyceride lipase)
- CD74 (CD74 molecule)
- ANXA5 (annexin A5)
- RAB13 (RAB13, member RAS oncogene family)
- LTF (lactotransferrin)
- SPRY4 (sprouty RTK signaling antagonist 4)
- H2BC12 (H2B clustered histone 12)
- NPM1 (nucleophosmin 1)
- KYNU (kynureninase)
- TCL1A (TCL1 family AKT coactivator A)
- TM9SF3 (transmembrane 9 superfamily member 3)
- EREG (epiregulin)
- SQSTM1 (sequestosome 1)
- FGFR3 (fibroblast growth factor receptor 3)
- COL9A3 (collagen type IX alpha 3 chain)
- OBSL1 (obscurin like cytoskeletal adaptor 1)
- RNF6 (ring finger protein 6)
- CERS6 (ceramide synthase 6)
- HOXB2 (homeobox B2)
- RALB (RAS like proto-oncogene B)
- MOK (MOK protein kinase)
- STX1A (syntaxin 1A)
- ADAM28 (ADAM metallopeptidase domain 28)
- DOCK9 (dedicator of cytokinesis 9)

Down-regulated or lower (85):
- CXCL14 (C-X-C motif chemokine ligand 14)
- WDTC1 (WD and tetratricopeptide repeats 1)
- ID2 (inhibitor of DNA binding 2)
- RNF167 (ring finger protein 167)
- CSRP2 (cysteine and glycine rich protein 2)
- UBE2C (ubiquitin conjugating enzyme E2 C)
- CALCA (calcitonin related polypeptide alpha)
- PCP4 (Purkinje cell protein 4)
- FHL2 (four and a half LIM domains 2)
- VCAM1 (vascular cell adhesion molecule 1)
- EIF1AY (eukaryotic translation initiation factor 1A Y-linked)
- IFIT1 (interferon induced protein with tetratricopeptide repeats 1)
- COL14A1 (collagen type XIV alpha 1 chain)
- ATP1B1 (ATPase Na+/K+ transporting subunit beta 1)
- HBB (hemoglobin subunit beta)
- IMPA2 (inositol monophosphatase 2)
- RHOBTB1 (Rho related BTB domain containing 1)
- MLLT11 (MLLT11 transcription factor 7 cofactor)
- CEACAM5 (CEA cell adhesion molecule 5)
- PLN (phospholamban)
- TOP2A (DNA topoisomerase II alpha)
- LIMCH1 (LIM and calponin homology domains 1)
- CRELD2 (CRELD disulfide isomerase 2)
- OLFML3 (olfactomedin like 3)
- IGFBP5 (insulin like growth factor binding protein 5)
- TMSB15A (thymosin beta 15A)
- PPP1R3C (protein phosphatase 1 regulatory subunit 3C)
- ENPP1 (ectonucleotide pyrophosphatase/phosphodiesterase 1)
- PHGDH (phosphoglycerate dehydrogenase)
- TPD52L1 (TPD52 like 1)
- AHR (aryl hydrocarbon receptor)
- DDC (dopa decarboxylase)
- NIBAN1 (niban apoptosis regulator 1)
- ECM2 (extracellular matrix protein 2)
- CCNE2 (cyclin E2)
- DCLK1 (doublecortin like kinase 1)
- RPS4Y1 (ribosomal protein S4 Y-linked 1)
- CCNF (cyclin F)
- HOXC10 (homeobox C10)
- NREP (neuronal regeneration related protein)
- CADM1 (cell adhesion molecule 1)
- MYLK (myosin light chain kinase)
- TFF3 (trefoil factor 3)
- NEDD9 (neural precursor cell expressed, developmentally down-regulated 9)
- CEACAM6 (CEA cell adhesion molecule 6)
- DDX3Y (DEAD-box helicase 3 Y-linked)
- TM7SF2 (transmembrane 7 superfamily member 2)
- PNMA2 (PNMA family member 2)
- S100P (S100 calcium binding protein P)
- DNAJB1 (DnaJ heat shock protein family (Hsp40) member B1)
- KDM5D (lysine demethylase 5D)
- MMP12 (matrix metallopeptidase 12)
- CPS1 (carbamoyl-phosphate synthase 1)
- PTHLH (parathyroid hormone like hormone)
- CXCL12 (C-X-C motif chemokine ligand 12)
- CDCA4 (cell division cycle associated 4)
- BCHE (butyrylcholinesterase)
- PGM1 (phosphoglucomutase 1)
- SOX4 (SRY-box transcription factor 4)
- H2AZ2 (H2A.Z variant histone 2)
- IGFBP3 (insulin like growth factor binding protein 3)
- HNRNPH2 (heterogeneous nuclear ribonucleoprotein H2)
- TNFRSF11B (TNF receptor superfamily member 11b)
- PTGIS (prostaglandin I2 synthase)
- RHOB (ras homolog family member B)
- PXMP2 (peroxisomal membrane protein 2)
- CPE (carboxypeptidase E)
- NLGN4X (neuroligin 4 X-linked)
- SFRP4 (secreted frizzled related protein 4)
- FBLN1 (fibulin 1)
- CCL4 (C-C motif chemokine ligand 4)
- SRSF7 (serine and arginine rich splicing factor 7)
- CDK1 (cyclin dependent kinase 1)
- ACKR3 (atypical chemokine receptor 3)
- ACTA2 (actin alpha 2, smooth muscle)
- MGP (matrix Gla protein)
- SMAD7 (SMAD family member 7)
- ANOS1 (anosmin 1)
- PLPP1 (phospholipid phosphatase 1)
- CDH11 (cadherin 11)
- ENO1 (enolase 1)
- DCN (decorin)
- CD24 (CD24 molecule)
- DPT (dermatopontin)
- HOXA10 (homeobox A10)
